Organism: Homo sapiens
Source: CM4AI KOLF21J CRISPRi Gene Perturbation Atlas, Harmonizome

Up-regulated genes (226):
ABCA4, ABCA8, ABCG5, ABR, ACKR2, ACOX3, ACTL10, ADH1A, ADRA1D, ALDH3B2, ALDH5A1, ANKRD34C, APOF, AQP1, AQP9, ARHGDIB, ARMH2, ASB6, ASIC3, ATP13A4, AVPR1A, BLNK, BNC1, BRAP, BTN1A1,
C18orf63, C8orf74, C8orf90, CAGE1, CALHM6, CALM2, CALML5, CAMK2A, CAPN10, CARD9, CASQ2, CCDC40, CCDC9B, CD28, CDH17, CDKN2A, CENPX, CERK, CFAP97D2, CHRNG, CNTNAP1, COL17A1, COX7B2, CYP4A22, CYSLTR1,
DCAF4L1, DDTL, DNAAF6, DNAJC5B, DNTT, DRC9, DRD2, DUOXA1, ECEL1, ENTPD8, EOMES, ERLN, F13A1, FAM151A, FAM162A, FAM81B, FBXO40, FGF2, FGFBP1, FNDC1, FNDC7, FOXG1, GADL1, GATA6, GFAP,
GFI1B, GH1, GJB3, GNG13, GNG8, GOLGA8H, GOLGA8O, GRAP, GREM1, GTPBP10, H1-0, H3C14, HBZ, HEMGN, HIC1, IBTK, IFT43, IL12B, IL16, IL31RA, IL37, INPP5K, ISL1, ISLR, KALRN,
KARS1, KCNF1, KCNK9, KIAA1755, KLHL33, KLHL41, KLK11, LPO, LRFN5, LRRC15, LRRC43, LRRC46, LZTR1, MACROD1, MACROH2A2, MAPK11, MB, MEIS1, MGAT4D, MINAR1, MINK1, MIP, MLLT3, MRPL19, MRPS2,
MUC13, MUC5B, NEO1, NEUROD2, NKX6-2, NLRP8, NOS2, NOTUM, NPIPB9, NR1I3, NTAQ1, NUSAP1, OC90, OR10H5, OR5A1, OR5B2, OR9H1, PADI4, PAPSS1, PAX2, PBOV1, PDLIM1, PGAM4, PGM5, PHLDB2,
PIH1D2, PITX3, PLCH2, PLIN1, PNOC, PPOX, PRLR, PRSS53, PTPN22, PXT1, RDX, REELD1, RETSAT, RHCG, ROM1, RRAD, SBSN, SCEL, SDR9C7, SELENON, SERINC1, SERPINB8, SFXN5, SH2D6, SKIDA1,
SLBP, SLC1A4, SLC2A5, SLC30A2, SLC38A3, SLC6A17, SLC9A7, SLITRK5, SNRNP35, SP9, SPARCL1, SPATA46, SRPX2, STARD6, TBC1D10C, TCP11, TEX26, TGM6, THTPA, TIPARP, TM4SF19, TMEM191B, TMEM212, TMEM234, TMPRSS6,
TNRC6C, TPPP3, TPST2, TREX2, TRIM75, TRPC7, TRPS1, TRUB1, TSC22D1, TSLIG1, TTC22, TTLL8, UBA6, UBE2V1, UBXN6, XKRX, XPNPEP2, ZDHHC15, ZNF132, ZNF436, ZNF470, ZNF503, ZNF593OS, ZNF630, ZNF699,
ZNF705A

Silenced gene: FRAT2
